Organism: Homo sapiens
Source: Harmonizome dataset LINCS L1000 CMAP CRISPR Knockout Consensus Signatures
Set type: gene perturbation
Association: gene-gene associations by differential expression of gene A following perturbation of gene B
Measurement: gene expression by L1000 assay

Increased expression (250):
RB1, PEG10, RGCC, SLC38A1, MET, ARHGAP29, AHNAK, MEF2C, NAV2, BEX1, CLEC2B, NPTX2, SOX11, COL15A1, SIRT3, PODXL, STC1, HSPA1A, GNAS, RTN2, NEAT1, VWF, ABHD6, IGFBP5, TNNC1,
SNAP25, CX3CR1, TRHDE, ARG2, MEIS1, CD36, WLS, SLC2A5, CDH5, TIMP1, FOXF2, SERPINB8, FOXF1, MCL1, APH1A, DKK2, HOXB6, DDIT3, STK10, ATAD2, FGF9, ZIC1, VNN1, SUPV3L1, FLT1,
CD40, BASP1, RAPGEF4, PDZD2, PHLDA1, NELL1, APOLD1, TENT4A, AHCYL1, NBPF10, COL3A1, ZEB1, FABP4, GIMAP6, MYBL1, DCX, MYOT, OLFM1, FOXN3, STMN2, NR2F1, GSTA1, LRRC17, TLR4, DHRS2,
CDV3, ARMCX2, PDGFRA, GANAB, INHBB, WASF1, MFAP4, FZD2, ATP1A2, ARNT2, CALCRL, ESM1, WWC3, EXOC5, ZFPM2, FKBP4, DDX17, UCP2, MECOM, TSPAN7, EGFL6, SIX1, EMCN, FHOD3, NID1,
SEC14L1, OGN, KLHL41, COL1A2, NEFH, MMP2, PEA15, LOXL2, IGF2BP3, INHBE, TAC1, RCBTB2, ORC1, LPCAT1, HOXB2, RAD23B, ITGB7, TTN, SCGB1A1, ACP2, AMOTL2, MYH3, MB, L1CAM, BTBD3,
CNTN1, MAGEA12, GATM, VASH1, DLG1, RNF167, RAB11FIP1, A2M, PER1, ADGRG2, TBC1D9, TUBB2B, MYL1, CCDC86, SLCO4A1, MAP3K5, CRP, TFPI2, ITPR1, LIMA1, DNAJA3, TNNT1, IARS2, ACTA1, CADM1,
C14orf132, SCARB2, EFHD1, NOTCH2, PPP2R5E, RBFOX1, FGF14, PLIN2, RASGRP3, PXDN, FMO1, ANO1, SOS1, SPARCL1, ADGRL4, NIT1, EIF5A, WNT5A, MEIS2, LHFPL6, CPE, ATP2A2, LMNB1, TNS3, RBFOX2,
ANP32A, ZFP36L1, SRSF1, RARRES2, BCAR3, ANGPT2, VPS72, MYL11, KIF2A, SLIT2, PNN, HEY1, PLA1A, LRRC32, ADARB1, ABLIM3, SPRY1, MYBPC2, CLEC2D, STIP1, DDX3X, TNNI1, PDGFC, PTP4A3, WNK1,
FRY, ESYT1, SRGAP3, ZC2HC1A, NEMP1, NEFM, FBXL7, DLD, FNDC3A, ABCG1, TPBG, KPNA4, TXNIP, SLC39A6, CTBP1, STON1, EPB41L3, HNRNPH3, PAFAH1B1, CBX6, USP13, TMEM100, CGA, MAB21L1, PIP5K1A,
GPHN, HNRNPA0, PKIA, C3AR1, ALDH3A2, TSPAN12, CUL1, ARID4A, SRRM2, PFN2, NES, PDAP1, FNBP1, SDHA, ENO3, SNCG, ADGRF5, GSE1, PUM2, CAPZB, SEMA6A, SHMT2, APBB1IP, SOBP, SPOCK1

Decreased expression (250):
LTF, PCNA, TLCD3A, CSTA, GPX2, TXNDC9, GALNT1, MCOLN1, CKS2, S100A9, SELENBP1, MMP9, C1S, SERPINF1, SNCA, CEACAM5, CHP1, METRN, RAB32, AK4, INHBA, FXYD3, CRIP1, MARCKSL1, PLBD1,
GSTO1, NME4, VCAM1, ISG15, PGAM1, GCH1, S100P, NAT1, GALNT3, CST3, MX1, IFI27, RSAD2, COMP, S100A12, TCF7, CDH1, LBH, CD2, PIR, SAT1, MSRB1, ID4, CYP4F3, EDEM1,
TCN1, HAUS2, UGCG, SORBS2, POLR2D, TNFAIP8, CTSK, TCL1A, STK26, TGFBI, IKZF1, RPS5, CDC42EP4, TNFSF10, S100A8, MCUB, PCDH9, MLF1, IL7R, PITX3, DNTT, TRIM29, RELB, CXCL13, LIPT1,
CCL19, RPS4Y1, TMX4, SLC5A6, HERC5, MS4A6A, IFT20, SLC25A14, CDR2, ATP8B1, NTS, MX2, BPGM, DNAJC12, PRKCQ, LACTB2, LGALS13, DPEP1, CORO2A, ALDH3A1, BLVRB, LYZ, TESC, RNPS1, OAS1,
CD58, CXCL14, CETN2, MCAM, COPZ2, SPAG1, XAF1, PDCD4, CIAPIN1, PHLDA2, IL6R, SLC39A14, BST1, CEACAM1, EMP3, CPEB1, LAMC2, SERPINB5, AGTR1, TLK2, TCIM, CD3D, HSPA2, LONP2, IFIT3,
SCO2, COX5B, LIPG, ITGB4, DIPK1A, OAS3, H2BC9, GTPBP8, VWA5A, SCRG1, PTGES, CFB, SIVA1, EEIG1, MPP1, AFF1, HEPH, H2BC12, PRPS2, SPRR1B, TSPAN14, TSNAX, VLDLR, CASP10, BCL2A1,
MFAP5, PSMB8, TOB1, NPRL2, STXBP2, MELK, RPL36, MANSC1, TSPAN13, MRPS33, APOC1, LGALS9, BMP2, SAR1B, COL11A1, JUP, SATB2, YTHDF1, SDHAF3, ZNF430, DMTN, SLC27A2, AKIRIN1, TDRD7, POLR1D,
MYB, CELP, CHPT1, SFRP4, CD1A, SPINT2, CRABP1, H1-2, CDK2AP1, GDF15, EPYC, ABHD5, NOX1, PLCD1, ACOX2, REX1BD, ALDH2, KIF3B, AMACR, SFN, CDKN1B, FAM162A, PDCD10, PYGB, NR1I2,
MAST4, MCM6, CDS2, CEACAM6, UGT2B28, DYNLT3, MUC5B, PON2, ACE2, RBM38, HERC6, DYRK4, IL1RN, IFI35, DIO1, ZNF264, VEGFA, PIM1, HSD17B7, FGB, BPI, FGFR3, CENPU, SNRPG, ABHD4,
RNF19B, NSDHL, FAM8A1, SLC4A4, PER2, COCH, CFH, KLK6, COX7A2, COX6A1, NIT2, STAT5A, PEX12, CD3E, MCUR1, RCAN1, DCTN5, UXS1, NARF, H2AC6, PPA1, GLB1L2, ENC1, ISG20, CYP24A1

Gene list: SLC1A3
solute carrier family 1 (glial high affinity glutamate transporter), member 3. This gene encodes a member of a member of a high affinity glutamate transporter family. This gene functions in the termination of excitatory neurotransmission in central nervous system. Mutations are associated with episodic ataxia, Type 6. Alternative splicing results in multiple transcript variants.[provided by RefSeq, Feb 2014] (NCBI Entrez Gene Database, 6507)
Link: https://ncbi.nlm.nih.gov/gene/6507
